AB-35-RU30_10uM
Homo sapiens, Harmonizome dataset NIBR DRUG-seq U2OS MoA Box Gene Expression Profiles

Dose=10uM (Novartis)

Set type: drug perturbation
Association: gene-drug perturbation associations by differential expression of gene following drug perturbation
Measurement: gene expression by RNA-seq

Increased expression (8):
RHOG, MYH7, RPS15, RPL37A, MYL12B, RPL18A, PRAF2, PSMB3

Decreased expression (7):
- ATP11A (ATPase phospholipid transporting 11A)
- CMC1 (C-X9-C motif containing 1)
- CFH (complement factor H)
- DNMT1 (DNA methyltransferase 1)
- ACTG1 (actin gamma 1)
- UBE2S (ubiquitin conjugating enzyme E2 S)
- VPS8 (VPS8 subunit of CORVET complex)
